Organism: Homo sapiens
Source: Enrichr library LINCS L1000 Chem Pert
Set type: genes differentially expressed after treatment with a drug or compound
Resource: https://clue.io/

Up-regulated or higher (176):
A2M ACKR3 ACOT13 ADD3 ADH1B ADIRF AIF1 ALDH5A1 ANO1 ANOS1 AOC1 APLP2 APOBEC3G AQP1 AQP9 ASPN ATF3 BAG2 BCHE BEX1 BHLHE41 C1orf54 C3 CADM1 CCL18
CCL5 CCL8 CCN1 CD36 CD74 CD84 CFB CFI CILP CLEC2B CLU COL11A1 COL1A2 COL3A1 COL6A3 COLEC12 CPVL CSRP2 CTSK CTSO CTTN DDOST DDR2 DNASE2 DYNC1I1
ECM2 EGFL6 EGR1 EGR2 EIF2S3 EIF5A ENPP2 EPCAM F13A1 F8 FABP4 FAM107A FBN1 FGFR4 FOLR1 FOS FOSB FOXF1 FYB1 GALNT12 GFOD1 GM2A GPER1 GPM6A GPX3
HBE1 HEG1 HLA-B HLA-C HLA-DMA HLA-DPA1 HLA-DPB1 HLA-DQA1 HLA-DQB1 HLA-DRA HLA-E HLA-G IDO1 IFI6 IFIT1 IFITM1 IFITM2 IFITM3 IGFBP7 IGLL1 IL13RA2 IL1B IL6 INHBA ISG15
ITGA4 KCNMA1 LAMP2 LAMP3 LAPTM5 LDB2 LGALS3BP LOX LRBA LRRC17 LTBP1 LY96 MAGT1 MAN1A1 MCUR1 MECOM MEF2C MME MMP11 NDUFA1 NMU OLFML2B OLR1 PDIA5 PDZD2
PHACTR1 PLAT PLAU PLTP PLVAP PRKAR2B PRSS21 PSPH PTGS1 RAB31 RAMP1 RARRES2 RBP1 RCAN1 RGCC RGL1 RGS5 RSAD2 SCD5 SCG2 SCPEP1 SEL1L3 SELENOP SERPINF1 SFRP4
SLPI SMYD3 SNX10 SOD2 SOX17 SPARCL1 SPON1 SSR3 SSR4 ST14 STAP2 STC1 TDO2 THY1 TIAM1 TIMP3 TMEM14B TMEM176B TMEM47 TMOD1 TPP1 TXNIP VNN1 VTCN1 WFDC2
WLS

Down-regulated or lower (96):
- NUP62 (nucleoporin 62)
- TLE1 (TLE family member 1, transcriptional corepressor)
- CD24 (CD24 molecule)
- S100P (S100 calcium binding protein P)
- RAB4A (RAB4A, member RAS oncogene family)
- POLE2 (DNA polymerase epsilon 2, accessory subunit)
- HNRNPD (heterogeneous nuclear ribonucleoprotein D)
- EAPP (E2F associated phosphoprotein)
- HSPA8 (heat shock protein family A (Hsp70) member 8)
- ADGRG2 (adhesion G protein-coupled receptor G2)
- MKNK2 (MAPK interacting serine/threonine kinase 2)
- BTG1 (BTG anti-proliferation factor 1)
- PPFIBP2 (PPFIB scaffold protein 2)
- PACSIN2 (protein kinase C and casein kinase substrate in neurons 2)
- CTBP2 (C-terminal binding protein 2)
- RHOB (ras homolog family member B)
- IGF1R (insulin like growth factor 1 receptor)
- SACS (sacsin molecular chaperone)
- GSPT2 (G1 to S phase transition 2)
- RNPS1 (RNA binding protein with serine rich domain 1)
- CDC25A (cell division cycle 25A)
- MARCKS (myristoylated alanine rich protein kinase C substrate)
- TACC2 (transforming acidic coiled-coil containing protein 2)
- USP22 (ubiquitin specific peptidase 22)
- DNAJB1 (DnaJ heat shock protein family (Hsp40) member B1)
- PIP4K2B (phosphatidylinositol-5-phosphate 4-kinase type 2 beta)
- MALL (mal, T cell differentiation protein like)
- TMEM97 (transmembrane protein 97)
- ASCC3 (activating signal cointegrator 1 complex subunit 3)
- SFN (stratifin)
- CA12 (carbonic anhydrase 12)
- WSB1 (WD repeat and SOCS box containing 1)
- GRWD1 (glutamate rich WD repeat containing 1)
- HSPH1 (heat shock protein family H (Hsp110) member 1)
- GRB10 (growth factor receptor bound protein 10)
- GABPB1 (GA binding protein transcription factor subunit beta 1)
- CCNB2 (cyclin B2)
- AMD1 (adenosylmethionine decarboxylase 1)
- NAV2 (neuron navigator 2)
- NOL11 (nucleolar protein 11)
- RIOX1 (ribosomal oxygenase 1)
- NOP56 (NOP56 ribonucleoprotein)
- PLK1 (polo like kinase 1)
- LTF (lactotransferrin)
- IER5 (immediate early response 5)
- HMOX1 (heme oxygenase 1)
- MRPS2 (mitochondrial ribosomal protein S2)
- CSNK1D (casein kinase 1 delta)
- AURKA (aurora kinase A)
- HPGD (15-hydroxyprostaglandin dehydrogenase)
- XBP1 (X-box binding protein 1)
- ST3GAL5 (ST3 beta-galactoside alpha-2,3-sialyltransferase 5)
- JMJD6 (jumonji domain containing 6, arginine demethylase and lysine hydroxylase)
- GPX2 (glutathione peroxidase 2)
- MYBPC1 (myosin binding protein C1)
- UTP3 (UTP3 small subunit processome component)
- DDIT4 (DNA damage inducible transcript 4)
- NRIP1 (nuclear receptor interacting protein 1)
- ALDH3A1 (aldehyde dehydrogenase 3 family member A1)
- DNAJA1 (DnaJ heat shock protein family (Hsp40) member A1)
- MB (myoglobin)
- TCF7L2 (transcription factor 7 like 2)
- TMPO (thymopoietin)
- RRS1 (regulator of ribosome synthesis 1)
- DUSP5 (dual specificity phosphatase 5)
- KLF4 (KLF transcription factor 4)
- S100A10 (S100 calcium binding protein A10)
- DICER1 (dicer 1, ribonuclease III)
- PDE4B (phosphodiesterase 4B)
- PCNA (proliferating cell nuclear antigen)
- IRS2 (insulin receptor substrate 2)
- AKR1B10 (aldo-keto reductase family 1 member B10)
- GEMIN4 (gem nuclear organelle associated protein 4)
- HOPX (HOP homeobox)
- CEACAM6 (CEA cell adhesion molecule 6)
- ZFP36L1 (ZFP36 like 1 zinc finger CCCH-type)
- CXCL14 (C-X-C motif chemokine ligand 14)
- CANT1 (calcium activated nucleotidase 1)
- ATP1B1 (ATPase Na+/K+ transporting subunit beta 1)
- AUTS2 (activator of transcription and developmental regulator AUTS2)
- TOB1 (transducer of ERBB2, 1)
- DKK1 (dickkopf Wnt signaling pathway inhibitor 1)
- SLC30A1 (solute carrier family 30 member 1)
- RGS2 (regulator of G protein signaling 2)
- EIF5A (eukaryotic translation initiation factor 5A)
- CASP7 (caspase 7)
- DDX52 (DExD-box helicase 52)
- PEG10 (paternally expressed 10)
- FBL (fibrillarin rRNA 2'-O-methyltransferase)
- MLPH (melanophilin)
- HSPA1A (heat shock protein family A (Hsp70) member 1A)
- KAZN (kazrin, periplakin interacting protein)
- AQP3 (aquaporin 3 (Gill blood group))
- PLCXD1 (phosphatidylinositol specific phospholipase C X domain containing 1)
- IGFBP4 (insulin like growth factor binding protein 4)
- ID2 (inhibitor of DNA binding 2)

Gene list: LJP005 A549 24H-CGP-60474-1.11
